Set: CPC005 HCC515 6H-fludrocortisone acetate-10.0
Species: Homo sapiens
Database: Enrichr library LINCS L1000 Chem Pert
Set type: genes differentially expressed after treatment with a drug or compound
Resource: https://clue.io/

Up-regulated or higher (90):
- ACOX1 (acyl-CoA oxidase 1)
- ADAP1 (ArfGAP with dual PH domains 1)
- ADGRG1 (adhesion G protein-coupled receptor G1)
- AFF1 (ALF transcription elongation factor 1)
- AHCYL2 (adenosylhomocysteinase like 2)
- ALDH6A1 (aldehyde dehydrogenase 6 family member A1)
- AMDHD2 (amidohydrolase domain containing 2)
- ANXA7 (annexin A7)
- AP3S2 (adaptor related protein complex 3 subunit sigma 2)
- APBA1 (amyloid beta precursor protein binding family A member 1)
- APMAP (adipocyte plasma membrane associated protein)
- APOBEC3A (apolipoprotein B mRNA editing enzyme catalytic subunit 3A)
- APOE (apolipoprotein E)
- APOL5 (apolipoprotein L5)
- APRT (adenine phosphoribosyltransferase)
- ARFIP1 (ARF interacting protein 1)
- ARHGAP33 (Rho GTPase activating protein 33)
- ARID5B (AT-rich interaction domain 5B)
- ARIH1 (ariadne RBR E3 ubiquitin protein ligase 1)
- ATF4 (activating transcription factor 4)
- ATP2B1 (ATPase plasma membrane Ca2+ transporting 1)
- ATP5MG (ATP synthase membrane subunit g)
- ATP6V0E1 (ATPase H+ transporting V0 subunit e1)
- B4GALT3 (beta-1,4-galactosyltransferase 3)
- BCAP29 (B cell receptor associated protein 29)
- BTBD2 (BTB domain containing 2)
- C1QA (complement C1q A chain)
- CALHM2 (calcium homeostasis modulator family member 2)
- CAST (calpastatin)
- CCDC25 (coiled-coil domain containing 25)
- CCKBR (cholecystokinin B receptor)
- CCL19 (C-C motif chemokine ligand 19)
- CDC14B (cell division cycle 14B)
- CENPE (centromere protein E)
- CHERP (calcium homeostasis endoplasmic reticulum protein)
- CLEC4A (C-type lectin domain family 4 member A)
- CTSE (cathepsin E)
- CYP1A2 (cytochrome P450 family 1 subfamily A member 2)
- CYP51A1 (cytochrome P450 family 51 subfamily A member 1)
- CYTH1 (cytohesin 1)
- DEPDC1 (DEP domain containing 1)
- DNAH3 (dynein axonemal heavy chain 3)
- DNAJA2 (DnaJ heat shock protein family (Hsp40) member A2)
- DYNLL1 (dynein light chain LC8-type 1)
- EAPP (E2F associated phosphoprotein)
- ENPP1 (ectonucleotide pyrophosphatase/phosphodiesterase 1)
- EPOR (erythropoietin receptor)
- EPS15 (epidermal growth factor receptor pathway substrate 15)
- EPS8L1 (EPS8 signaling adaptor L1)
- ERG (ETS transcription factor ERG)
- FAH (fumarylacetoacetate hydrolase)
- FBXO21 (F-box protein 21)
- FRZB (frizzled related protein)
- GHRHR (growth hormone releasing hormone receptor)
- GNAT1 (G protein subunit alpha transducin 1)
- GOLGA1 (golgin A1)
- GRM5 (glutamate metabotropic receptor 5)
- HAB1
- HBB (hemoglobin subunit beta)
- HLA-DRA (major histocompatibility complex, class II, DR alpha)
- HOOK2 (hook microtubule tethering protein 2)
- HPCAL1 (hippocalcin like 1)
- IFT81 (intraflagellar transport 81)
- IKZF1 (IKAROS family zinc finger 1)
- IL16 (interleukin 16)
- IL1R1 (interleukin 1 receptor type 1)
- ITFG1 (integrin alpha FG-GAP repeat containing 1)
- ITGB3 (integrin subunit beta 3)
- ITGB4 (integrin subunit beta 4)
- KDM4C (lysine demethylase 4C)
- LAP3 (leucine aminopeptidase 3)
- LDB1 (LIM domain binding 1)
- LGI1 (leucine rich glioma inactivated 1)
- MRPL24 (mitochondrial ribosomal protein L24)
- NPAS1 (neuronal PAS domain protein 1)
- NPBWR2 (neuropeptides B and W receptor 2)
- NR2F6 (nuclear receptor subfamily 2 group F member 6)
- NSUN5 (NOP2/Sun RNA methyltransferase 5)
- PMP22 (peripheral myelin protein 22)
- PNLIPRP2 (pancreatic lipase related protein 2 (gene/pseudogene))
- PROM1 (prominin 1)
- RETREG2 (reticulophagy regulator family member 2)
- RIPOR1 (RHO family interacting cell polarization regulator 1)
- SATB1 (SATB homeobox 1)
- SMYD3 (SET and MYND domain containing 3)
- ST3GAL6 (ST3 beta-galactoside alpha-2,3-sialyltransferase 6)
- TBC1D1 (TBC1 domain family member 1)
- TMEM230 (transmembrane protein 230)
- TRIM13 (tripartite motif containing 13)
- WIPF2 (WAS/WASL interacting protein family member 2)

Down-regulated or lower (84):
AASS, ADAMTS7, AKR1C1, AMACR, ANK2, ANKRD12, ARHGAP35, ATN1, ATOSB, ATXN7L1, BHLHE40, BICD2, BMP7, CAD, CALU, CARMIL1, CASKIN2, CAT, CD4, CD81, CDK1, CDK10, CEP57, CHST5, CLCN7,
CLN3, COG7, COL6A2, CPSF6, CRHR1, ECEL1, EP300, ERAP1, FANCI, FDFT1, FPGS, GPD2, GPR65, GPRASP3, GYG2, HDC, HLA-DOA, ITGA2B, ITGB2, JPT2, KIF15, LOC440434, LOC644450, LRRC14, LSM14A,
MFSD12, NFX1, NOX4, NTRK2, PKP3, PNMA2, POLR1HASP, PSD4, QTGAL, RAC2, RMC1, SH3BP5, SNHG20, SPAG7, TARBP1, TCERG1, TFAP2A, URI1, ZNF783, ZNF79, ZNF839, ZNF84, ZNF93, ZNHIT1, ZNHIT2,
ZNHIT6, ZNRF4, ZP2, ZPBP, ZRSR2, ZSCAN12, ZSCAN16, ZYX, ZZEF1
